# metrifonate-7287

Organism: Homo sapiens
Source: Harmonizome dataset CMAP Signatures of Differentially Expressed Genes for Small Molecules
Set type: small molecule perturbation
Association: gene-small molecule associations by differential expression of gene following small molecule perturbation
Measurement: gene expression by microarray

Increased expression (100):
TRMO, CD40, SLC24A1, ZNF44, SLC68A1, TCF12, GLE1, MFAP3, RRP12, NPEPL1, KLHL22, CUL7, MGAT2, SERPINB3, MAPRE3, SNAPC5, HOXC5, QTGAL, HAUS5, MGAT4A, KCNS3, SS18, KHK, ZNF222, NINJ1,
SLC7A11, SPACA9, CBL, COL3A1, MIIP, INPP4A, ZC3H7B, SPAST, SEMA5A, STX3, RAB26, DUSP8, MARS1, PMCH, OR12D3, MRC2, PIGO, CNTNAP2, CD82, MSX2, TMEM259, FOXJ3, UNC93B1, MCF2L, SERGEF,
LIG3, ELOVL5, SCG5, PPP1R2C, MED18, VPS41, SLC22A14, HOXA4, WSB1, NCOA2, RIPOR1, FGF5, CRTC1, PPP4R4, SLC9A7, TRPM3, PCM1, TIMELESS, HROB, FCGR2A, PTPN21, CDK3, NR4A1, MLLT10, ZNF205,
CASP2, TBC1D22A, FLJ11292, NCAPH2, PATZ1, TJAP1, PDE4DIP, ACSM3, MYL4, WDR4, SENP3, HSPG2, MECOM, SRCAP, MIA2, PVT1, FN1, RUNX1, IL4R, KCTD13, EZH1, PAX2, PIN1P1, UNC45A, ZNF783

Decreased expression (97):
- AKR1B1 (aldo-keto reductase family 1 member B)
- ANAPC2 (anaphase promoting complex subunit 2)
- ANKZF1 (ankyrin repeat and zinc finger peptidyl tRNA hydrolase 1)
- ARHGEF5 (Rho guanine nucleotide exchange factor 5)
- ATP7B (ATPase copper transporting beta)
- BAG4 (BAG cochaperone 4)
- BRIX1 (biogenesis of ribosomes BRX1)
- CCDC47 (coiled-coil domain containing 47)
- CDC42EP1 (CDC42 effector protein 1)
- CENPT (centromere protein T)
- CHMP6 (charged multivesicular body protein 6)
- CHMP7 (charged multivesicular body protein 7)
- CIAO3 (cytosolic iron-sulfur assembly component 3)
- CLDN14 (claudin 14)
- CNKSR1 (connector enhancer of kinase suppressor of Ras 1)
- COPG1 (coat protein complex I subunit gamma 1)
- COQ10B (coenzyme Q10B)
- CYP17A1 (cytochrome P450 family 17 subfamily A member 1)
- DAPP1 (dual adaptor of phosphotyrosine and 3-phosphoinositides 1)
- DDX60 (DExD/H-box helicase 60)
- DHX57 (DExH-box helicase 57)
- DLK1 (delta like non-canonical Notch ligand 1)
- DLL3 (delta like canonical Notch ligand 3)
- ECI1 (enoyl-CoA delta isomerase 1)
- EEIG1 (estrogen-induced osteoclastogenesis regulator 1)
- EPN3 (epsin 3)
- ETNK2 (ethanolamine kinase 2)
- EYA4 (EYA transcriptional coactivator and phosphatase 4)
- F8 (coagulation factor VIII)
- FBXL4 (F-box and leucine rich repeat protein 4)
- FIP1L1 (factor interacting with PAPOLA and CPSF1)
- FKBP1B (FKBP prolyl isomerase 1B)
- FKBPL (FKBP prolyl isomerase like)
- FOXC1 (forkhead box C1)
- FPGS (folylpolyglutamate synthase)
- H1-0 (H1.0 linker histone)
- HIRA (histone cell cycle regulator)
- HOXC10 (homeobox C10)
- HSD3B2 (hydroxy-delta-5-steroid dehydrogenase, 3 beta- and steroid delta-isomerase 2)
- IGFLR1 (IGF like family receptor 1)
- INPP4B (inositol polyphosphate-4-phosphatase type II B)
- IREB2 (iron responsive element binding protein 2)
- KBTBD4 (kelch repeat and BTB domain containing 4)
- KIFC1 (kinesin family member C1)
- LGR4 (leucine rich repeat containing G protein-coupled receptor 4)
- LOC100127972
- LRRC8E (leucine rich repeat containing 8 VRAC subunit E)
- MANBA (mannosidase beta)
- MAP4K2 (mitogen-activated protein kinase kinase kinase kinase 2)
- MAPK12 (mitogen-activated protein kinase 12)
- MBIP (MAP3K12 binding inhibitory protein 1)
- MCM9 (minichromosome maintenance 9 homologous recombination repair factor)
- MCMBP (minichromosome maintenance complex binding protein)
- MTRF1 (mitochondrial translation release factor 1)
- NABP2 (nucleic acid binding protein 2)
- NUDT1 (nudix hydrolase 1)
- OLFML2A (olfactomedin like 2A)
- OSMR (oncostatin M receptor)
- OTUD3 (OTU deubiquitinase 3)
- PARP12 (poly(ADP-ribose) polymerase family member 12)
- PCOLCE (procollagen C-endopeptidase enhancer)
- PDLIM2 (PDZ and LIM domain 2)
- PEG3 (paternally expressed 3)
- PEX26 (peroxisomal biogenesis factor 26)
- PLA2G15 (phospholipase A2 group XV)
- PLCD1 (phospholipase C delta 1)
- POGLUT2 (protein O-glucosyltransferase 2)
- POLM (DNA polymerase mu)
- PPP4R3B (protein phosphatase 4 regulatory subunit 3B)
- PRKAB2 (protein kinase AMP-activated non-catalytic subunit beta 2)
- PTGER2 (prostaglandin E receptor 2)
- RAB3IL1 (RAB3A interacting protein like 1)
- REEP4 (receptor accessory protein 4)
- RNF170 (ring finger protein 170)
- ROBO3 (roundabout guidance receptor 3)
- RPP25 (ribonuclease P/MRP subunit p25)
- RWDD3 (RWD domain containing 3)
- SCAI (suppressor of cancer cell invasion)
- SCARA3 (scavenger receptor class A member 3)
- SLC26A6 (solute carrier family 26 member 6)
- SLC30A1 (solute carrier family 30 member 1)
- SMU1 (SMU1 DNA replication regulator and spliceosomal factor)
- SNX16 (sorting nexin 16)
- SPATA7 (spermatogenesis associated 7)
- ST3GAL5 (ST3 beta-galactoside alpha-2,3-sialyltransferase 5)
- STAR (steroidogenic acute regulatory protein)
- TIMM50 (translocase of inner mitochondrial membrane 50)
- TMBIM1 (transmembrane BAX inhibitor motif containing 1)
- TMEM209 (transmembrane protein 209)
- TPCN1 (two pore segment channel 1)
- TRIM26 (tripartite motif containing 26)
- TRMT2A (tRNA methyltransferase 2A)
- TSKU (tsukushi, small leucine rich proteoglycan)
- ZBED1 (zinc finger BED-type containing 1)
- ZNF33B (zinc finger protein 33B)
- ZNF580 (zinc finger protein 580)
- ZNF767P (zinc finger family member 767, pseudogene)
